Long-Range Prevalent Reorganized State GSE103053 2
Mus musculus, Enrichr library RNAseq Automatic GEO Signatures Mouse

Study: GSE103053
Set type: genes differentially expressed between conditions of a GEO RNA-seq study

Up-regulated or higher (250):
Zfp629 Ssbp3 Alad Bcl2 Fndc3c1 Itpripl2 Sh3bgrl Mid2 Gm10167 Ccdc194 Gria3 Thbs1 Pmepa1 Ctbp1 Rnf103 Mmp25 Grik5 Plekhg2 Prob1 GM9864 Hipk3 Pcdhgb7 Phtf1 Slc28a2 Gucy1a2
Tpm1 Grb10 Cpd Snx19 Hprt1 Ddr1 Arhgef40 Nab1 Ilk Chd6 Endov Dcbld2 Trim44 Fndc4 Shisa5 Srebf1 Cd40 Nudt11 Ptpn9 Ccdc50 Cracd Elovl5 Pxdn Lrrk2 Erbin
Zbed3 Paqr4 LHFP Klhl9 Ptpn14 Ppp1r14c Syde1 C1qtnf6 E2f6 Dock7 Serpinb9 Galnt7 Myadm Peli2 Pex2 Pphln1 Rp1 Zfand3 Itpkb Amfr Slit3 Epha7 Tcf12 Ncs1 Trio
Exoc7 Rnf217 Cfap95 Limd2 St6gal2 C1galt1 Srp54b Gli3 Clcn4 Fam177a Tmx1 Smo Satb1 Itgb5 Zcchc18 Bmpr2 Pmvk Dbn1 Uggt2 GM10040 Phpt1 Pgap4 Plxdc2 Shisa6 Clic6
Sirpa Hivep2 Qsox2 Mdk Cd59a Flna Bag2 Scd2 Rab3gap1 Dync2h1 Rnd3 Pkdcc Hmga2 BC064078 Pde3b Tdrkh Ube2j1 Tpm4 Lmo4 Dtx4 Zdhhc15 Septin8 Gpc4 Hip1 Clu
Clip1 Parp8 Fads2 Ttc23 Ptprn Tgfb1 Tead2 Fkbp10 Gm26992 Casp8 Gstm5 St7 Mest Cntfr Zfp467 Manea Sc5d Smim10l1 Sertad4 Pkia Atf5 Sh3rf1 Tmem123 Pbx2 Rcbtb2
Chst15 Pls3 Bmpr1a Grip1 Tmem229a Zhx2 Fads1 Serpinh1 Srp54a Ftl1 Cachd1 Slc22a23 Pcdh1 Nynrin Nes Man1a2 Rprm Lrp8 Dclk1 Igfbp3 Sox4 Gnas Ccn1 Gpc1 Shc4
Lrriq1 Ly6e Flnc Frmd4b Ptgr3 Prkar1a Mmp16 Apela Slc38a6 Pbx1 Adgrl2 Nsd2 Rcn2 Ctdsp1 Ttyh3 Ltbr Rhob Cap2 Nt5e Capn6 Zfp282 Pbx3 Ank2 Scarf2 Crtc3
Dhcr7 AI314180 Abcg2 Jcad Mtcl2 Wnt3 Zmynd11 Cdk6 Sall2 L3mbtl3 Prkce Ptprt Acsl3 Mid1ip1 Parva Zfp781b Pcdhb21 Igdcc3 Itgb1 Marcks Cacfd1 Cpped1 Pcdha7 Klhl23 Cxadr
Adgrb2 Zdbf2 Amotl2 Rhobtb3 Pcdhb18 Atrnl1 Paip1 Obsl1 Nap1l2 Lpar4 Cacnb2 Tmed4 Msmo1 Top2b Zyx Acat2 Maged2 Zfp334 Mfap3l Hmgcs1 Thsd7a Snx9 Mpdz Igdcc4 Slc7a6

Down-regulated or lower (250):
Rhox5, Bnipl, Glod5, Zbtb8a, Gm42669, Rbmxl2, Snhg11, Gab1, Cldn5, Septin1, Gstp2, Usp28, Klf2, Sap25, Ddx3y, Triml1, Sfmbt2, D1Pas1, Itgb7, Fmr1nb, AC133095.2, Zfy1, Ash2l, Adam23, Tex11,
Irak3, Zfp42, Gm6394, Gfpt2, Ulk1, Smc1b, Uty, Dlgap3, Hspbap1, Ooep, Prss41, Rhox6, Ddx4, Pnpla6, BB287469, Ticam2, GM43337, Gm4782, Uchl1, AU018091, Cd3e, 9430069I07Rik, Clgn, Twf2, Syce1,
Taf7l, Mybl2, Tcl1, Rinl, Mymx, Zswim1, Rlbp1, Pnma5, Tdh, Ppp1r36dn, Lrrc2, Cyct, Rbm44, Dppa3, Sox15, Gldc, Gm11478, Mtf2, Dmrtc1c2, Gtsf1l, Mageb16, Fry, Alg13, Dnmt3l, Rbpj,
Kat6b, Ildr1, Cemip2, Usp26, Spesp1, Rbm47, Stk31, Nphs1, Hnf1a, Zscan5b, Ftl1-ps1, Slc38a4, Prdm14, Rpl10l, Wdr64, Aire, Ddx43, Upp1, Alpl, Ifitm1, Acsl1, Gm17067, Fbxo15, Krt42, Efhc2,
Urah, Dmc1, Ano9, Rnf17, Zfp941, Rps4l, Klf4, Gm5989, Fthl17c, Spopfm3, Parp1, Fam25a, Gcnt2, Ap1m2, Dhdh, Msh6, Prune1, Upk3bl, Rps6kl1, Impa2, Dennd2c, Arhgap30, Tcea3, Stmn2, Spats1,
Gm14121, Tmem72, Gpa33, Mep1b, Kdm5b, Gjb3, Hsf2bp, Polr2e, Pecam1, Mobp, Ankrd45, Slc4a5, Mid1, Khdc3, Pdcl2, Esrrb, Clstn3, Tfeb, Pramel40, Ncoa3, Kdm4dl, Acer2, Crip1, Dlc1, Hormad1,
Inpp5d, Triml2, Bcl2l14, Nlrp4a, Wbp2nl, Atp6v0a4, Gm4779, Fblim1, Sgo2b, Pmaip1, Dnd1, Gpx4, Trh, Nsd1, Naa11, Sohlh2, Ftl2-ps, Ctcfl, Scd1, Ttpa, Slc9b1, Ankrd31, Tex14, Dnajc6, Dmrt1,
Pla2g10, Csrp2, Rest, Dppa5a, Uri1, Obox4-ps21, Gm15097, Mcl1, CAAA01093181.2, Tfcp2l1, Gm15091, Prdm5, Apoc1, Cdyl2, Arhgef38, Zbbx, Apobec3, RP24-313C11.3, Akap1, Aurkc, Pramel31, Eif2s3y, Slc6a6, Rfx2, Ubash3a,
Npl, Kcnk5, Enah, Ranbp17, Insig1, Cisd3, Obox4-ps20, Mael, Zfp710, Manba, Abcc4, Pnldc1, Gjb1, Pramel13, Igsf23, Acot3, Uba1y, Morc1, Asb16, Pml, Gm21037, Prr23a3, Usp17ld, Obox4-ps19, CN725425,
Zp3, Mindy1, Dcaf12l1, Mreg, Mov10l1, Klhl13, Sh3gl2, Tasor, Nptx2, Dazl, Helb, Rln3, Six4, Dnah8, Gm2381, Rmnd5b, Tdrd12, Zfp264, Pycard, Mtus2, Lima1, Dppa4, Nr0b1, Sycp3, Slco4c1
